BRD-K27058632
Homo sapiens, Harmonizome dataset LINCS L1000 CMAP Chemical Perturbation Consensus Signatures

Set type: small molecule perturbation
Association: gene-small molecule associations by differential expression of gene following small molecule perturbation
Measurement: gene expression by L1000 assay

Increased expression (386):
AVP, TIMM22, GPR135, C11orf21, ECE2, FNDC8, EPHX3, PGC, LIM2, PDIA2, HOPX, BEST1, DNAH3, IVL, H2BC13, PMFBP1, TDRKH, HAPLN2, PGM5, FEZ1, SOD3, MOS, LOC283683, CAPN10, FAU,
MAST1, GFRA3, CRLF1, DISC1, BMP7, APOC2, KLK14, DNAH17, RXFP3, GALR3, CADM3-AS1, CAPN6, TLK2, TMEM158, KLK12, FOXL1, FFAR3, EML3, NKX2-5, EMILIN1, LMTK1, H1-3, CTSE, NYX, SLC6A14,
CAPN9, MANF, KCNAB3, SLC5A2, GIPR, S100P, FOXD3, NRL, SOX21, ARPC5L, ACSBG1, ITGA7, SPAG4, NT5M, FAM110D, FN3K, SSUH2, CTNND2, PRRG3, PLA2G10, PSPC1, PPP1R2C, PDX1, TMEM59L, GBX1,
NOS1, CRYAA, GJB3, CLDN6, S1PR5, CGB3, AVPR1B, YWHAH-AS1, ZSWIM1, ACTL7A, ATP2B3, EPN3, KLRG1, NOX5, LY6D, GPR3, RPL38, ARSF, COLGALT2, ZBTB33, RAD52, PDE1B, INAVA, TPSD1, ADAM30,
LAD1, ACSBG2, BECN1, MGAT5, CRTC1, TBX4, ATP4A, FSCN2, UQCRQ, ZBTB25, PARP11, HTR4, DNAAF8, KRT33A, MPIG6B, IDE, MYCNOS, RPL24, MRPL36, PNOC, KANK1, CYP2C9, IGSF1, NLGN3, OPLAH,
ARAP2, FCER1A, ACTL8, CD8A, RPS14P3, KIFC3, LINC01260, PRR34, HSPB7, CALML3, TACO1, SYTL2, ADPRH, SLC22A14, TCF15, GPR31, PRELID3A, CST3, FXYD1, TUBD1, SCAF4, PEX5, ATP1A2, DNAH9, PSME4,
WNT6, LST1, ADGRG1, TNFRSF17, OVOL1, TSNAXIP1, TSC22D2, PVT1, LMO2, KCNMB1, CNP, XCR1, BRME1, SSR4, ZNF771, PCDH7, RHOBTB2, PARD6B, SEMA7A, MTNR1B, CHRNE, FIS1, PDE4C, H2AC8, RPAIN,
HRH3, LHX3, REXO2, NOP10, ATP5F1E, TP53TG1, GREB1L, PRIM1, LOXL3, CHD1L, TMEM151B, PRKCG, SNTA1, DGKQ, FOXN1, RLBP1, HDC, CATSPERG, H3C1, MRPL41, PDE4D, EMC6, SLC7A4, GRK1, XYLT1,
NTN1, ANKRD40, TMEM258, GPR173, DIXDC1, CHKA, SCNN1B, SCTR, B3GNT4, TYRO3, MAST4, SMTN, CD1E, FNDC4, H2AC18, PRKACB, SLC49A3, CDKN1C, SPINK5, FGF6, CDH7, CHST10, HSPB6, FZD8, SPOCK2,
FOXC2, PCDHB3, UQCRH, CCDC70, CACNA1E, PPY, PLN, PLEKHH3, PITPNM3, CPAP, SAA3P, DLEC1, FKBP11, NINJ2, PRDM11, LYPD3, SATB2, DNAJC4, MCHR1, PRLH, BRD7P3, RNF208, SPCS3, TZMP1, RAB40AL,
RFX1, POLE2, BTG2-DT, BMP8B, HEYL, RYR3, KCNMB4, CADM1, BARX1, LYZL6, ACTR5, MRPL52, GALNT3, YIF1B, KCNA2, TRAK2, CEACAM3, CRYGD, BLM, ZNF556, CLDN18, TIAM2, GRIK5, DAB1, CHST8,
GPER1, CHRM2, SAA4, OR1A2, PRRX2, GPR37, UPK2, IFNW1, CLIC3, GJD2, ELN, ZNF211, AP1S2, SULT2B1, CORO2B, ITPRID2, PRELP, TTC22, SEMA6C, ANGPT4, ADAMTS13, MYOG, MIPEP, FLT3, LFNG,
RPL13P5, H2AC14, LYZ, FMO5, RFC2, COQ6, MZB1, ABHD3, CXCR1, CD8B, CDK17, SLC6A15, DTX3, VWA7, ZNF362, BAALC, P2RY4, KCNE1, SPTBN4, MICB, ADAMTSL2, LY86, MAPKBP1, FUT7, LIPF,
PPY2P, PDLIM4, APBB1, ZBED1, SEC14L5, RPL36, MIA, ADIPOR2, TSPAN32, CD9, HYDIN, MPZ, SLC37A4, SETD2, GNB5, SLC13A3, SPINK1, TESC, CWH43, ZNF365, FAM153A, UPK1A, RNF123, MYL1, TACR3,
KLRC3, WNT10B, PLXNA2, RPA4, LY6G5C, H4C7, IDUA, F3, PITPNC1, CEBPA, TNFRSF13B, BCL2L10, KIF17, HMBS, KLF1, TBKBP1, RPS21, MLLT3, CYP11B2, CEND1, TRPV5, CFAP46, APOL5, BZW2, PPP1R12B,
SCN1B, CAMK1G, CYP2C18, SOCS7, ROM1, KYNU, DUSP13B, PYGM, CDC42EP1, UTS2, CAPN11

Decreased expression (269):
GDI2 PEF1 KIAA0040 CIAO3 ZNF302 HMGCL FAM32A FAM13A PRSS21 EFCAB14 ZNF155 PCLO IFT70A GHR LEPROTL1 PCBD1 THRA PTPN6 TMEM50A TRMT5 ORAI3 RIMBP2 CYP26B1 HNRNPH3 GRIK2
CTAG2 ABCA3 PLCB4 MAP1S GMIP PIM1 PCGF2 QRSL1 GPKOW KLHL36 TRIM38 HCFC1 TOP2A VPS16 SF3A3 FBRS EFHD1 YJU2B PGRMC1 WWP2 SCGB2A2 FTSJ1 CFDP1 YME1L1 SRSF4
CHMP7 TRA2B TMEM176A BUB3 PEX2 GOLGA5 GNL1 CRMP1 ITIH5 EPB41L2 RARS1 KIN RNPEP RUNX1T1 ISYNA1 DYNC2LI1 GLG1 PELP1 GRK3 MSH6 ECM2 DDAH2 WNT5A NUP205 TNFSF10
HDHD5 MAGED2 NECAP2 KHDRBS3 GSTK1 ZNF415 TRO ZNF862 GRM8 CCDC22 FANCA ZMYM4 INSM1 AKAP9 SLC4A1AP FNBP1L AMMECR1 NASP FLT3LG DNAJC1 CNOT4 TUBB2A MXRA5 CACNA1D WFDC8
BCL3 DDC CPSF4 CHERP YBX2 CACNA2D1 SGCG UBA7 B4GALT7 ORC2 SHTN1 ACKR3 ST3GAL1 PPFIBP1 JUNB FLOT1 PELI2 TMEM135 EHHADH APAF1 TNPO3 USP11 HLTF UNC13B PPP1R11
SLC6A2 PHF21A EXT2 ZNF23 HNRNPM ADRA2C STX4 DGLUCY RPH3AL CDC25B GRIA3 RALA PCK1 CBX5 PXDN TBX3 TYW1 SYF2 SNX7 CLCN5 CDK10 LGALS9 COPB2 CYP2C19 EXOC2
OS9 ZBED5 KLHL2 CDC42 ZNF580 ECHDC3 EIF2B3 NETO2 TRIM27 CAV2 EIF2B5 CCDC90B HSD17B4 SEPHS1 MCM3 POU4F1 RAI2 GOLGA2 CRNKL1 RGP1 ANO1 EDC4 DICER1 TNFSF18 SYNPO
ESYT1 HNRNPU GTF2E2 CHGA TBL2 ZDHHC17 C3AR1 FIG4 WSB2 ASCC3 SLC25A1 BABAM1 ADGRL1 LRP6 CLCC1 LOC730101 GPBP1L1 CHMP2A ZNF395 ANKRD49 SNX13 NFATC2IP BMX KLF11 ELAC1
PCDHA2 PGM3 SPAG7 GORASP1 TPK1 USE1 TNFRSF1B MMP12 KARS1 NLRP2 SEC24C LOXL2 CLDN5 UCP2 ACADSB PCDHGB6 LARP4B VASH1 TRIT1 PRKAB1 CREBL2 CBX1 ANKRD6 ECT2 TBC1D13
MAGEH1 NID2 SMARCB1 P2RY13 SSPN CNTN5 SART3 ARID1A ZSCAN18 DLG5 UBA1 INHBB DDX25 DSPP SEC63 SLC29A3 CIITA EIF3K SCGN GSTM4 TCAF1 HMGN4 CD72 TMEM176B HNRNPC
PKM AIFM1 RNLS ACP2 FAM110B KAT8 TMEM131L DLL3 SAFB RFXANK MID1IP1 FUS DBH ECE1 GAA TSN PARL HK3 UBA5
